# CPC004 PC3 6H-na-tosyl-phe chloromethyl ketone-10.0

Organism: Homo sapiens
Source: Enrichr library LINCS L1000 Chem Pert
Set type: genes differentially expressed after treatment with a drug or compound
Resource: https://clue.io/

Up-regulated or higher (17):
- ALDOB (aldolase, fructose-bisphosphate B)
- ASIC2 (acid sensing ion channel subunit 2)
- CASKIN2 (CASK interacting protein 2)
- CEP97 (centrosomal protein 97)
- PTK2B (protein tyrosine kinase 2 beta)
- OLFML2B (olfactomedin like 2B)
- AOX1 (aldehyde oxidase 1)
- CACNB2 (calcium voltage-gated channel auxiliary subunit beta 2)
- CLN3 (CLN3 lysosomal/endosomal transmembrane protein, battenin)
- ERG (ETS transcription factor ERG)
- AMZ2 (archaelysin family metallopeptidase 2)
- WASHC3 (WASH complex subunit 3)
- CCR9 (C-C motif chemokine receptor 9)
- CDHR1 (cadherin related family member 1)
- SLC14A2 (solute carrier family 14 member 2)
- SMC1A (structural maintenance of chromosomes 1A)
- VPS26C (VPS26 endosomal protein sorting factor C)

Down-regulated or lower (6):
ALDH7A1, ARSD, PCLAF, ZNF783, ZNHIT2, ZNHIT3
